MAP2K3 knockdown 96h HT29
Homo sapiens, Enrichr library L1000 Kinase and GPCR Perturbations

Set type: genes differentially expressed after knockdown, knockout, mutation or overexpression of the named gene
Resource: https://clue.io/

Up-regulated or higher (300):
ACACB, ACAD10, ACTA2, ADGRA2, ADRB2, AKAP10, ALK, AMN, ANAPC2, ANGEL2, ANKRD36BP2, APOBEC1, AQR, ARB2A, ARK2N, ASMTL-AS1, ASPHD1, ATP1A1, BAZ2B, BEST1, BICRA, BMS1, BTNL3, C14orf93, C5orf15,
CADM4, CAMKK2, CASP1, CATSPERB, CAVIN2, CBLB, CCDC106, CCDC33, CD14, CD7, CDK5RAP2, CEBPG, CELF1, CEMIP2, CEP152, CFAP410, CHMP2A, CHTOP, CMKLR1, COG5, COL21A1, COL3A1, COQ4, CPLX2, CPM,
CRYZL1, CSRNP3, CT55, CT62, CTSZ, CUEDC2, DENND4C, DLG4, DNAJC10, DNAJC4, DNASE2B, DRC4, DTNA, DTX2, DYM, ECPAS, EDEM2, EEF1AKMT2, EHBP1L1, EIF2B5, EMILIN1, EPS8L3, ERCC2, ESRRA, EXOSC5,
FABP2, FAM53B, FASLG, FBXL6, FHL3, FOXO4, FPR1, FRAT1, FUT2, FZD2, GALK2, GALT, GCN1, GEMIN8, GFER, GLP2R, GLRX3, GLT8D2, GMPPA, GOLGA3, GPBP1L1, GPR6, GRIA2, GRK1, GRM1,
GSAP, H2BC11, HAND2-AS1, HAPLN1, HLCS, HNRNPH3, HNRNPR, HNRNPUL1, HOXA5, HOXA6, HP, HS3ST3B1, HSF2, ICA1, IL21, INPP5E, ITGB2, JAKMIP2, JMJD7, KCNC2, KCND1, KCNIP2, KIFC3, KLRK1, LDHC,
LGALS2, LINC01711, LINC02249, LOC100131510, LOC145678, LOC257152, LOC339290, LOC399904, LOC440792, LSR, LTC4S, LXN, MADCAM1, MAOA, MAP2K5, MAPKAPK5-AS1, MCM3AP, MEF2D, MEGF6, MGAT5, MGC2752, MID1IP1, MKLN1, MLLT10, MLXIPL,
MMP12, MMP3, MNDA, MROH7, MRPS12, MTHFD2, MTNR1A, MUC6, MXRA8, NCOR2, NELL1, NEURL1, NMT2, NPDC1, NPHP4, NR3C2, NRIP2, NRTN, NSF, NUDT15, NUP153, OR12D2, OR7A5, OXLD1, P2RX2,
PAPSS1, PCDHB6, PCDHGA11, PDZRN4, PHC3, PIGN, PILRA, PIN1, PKD2L2, PLA2G2E, PLAG1, PLEKHH3, PNKP, POU2F1, POU3F3, PPARD, PPFIA3, PPFIBP2, PRG4, PRKAG2, PRRX2, PSMB10, PTEN, PTPN12, PTPRA,
QARS, RAB40B, RAB6A, RAC1, RCN1, RFC1, RIN3, RIOK3, ROCK1, RPA4, RPAP1, RPE, RREB1, RTN4, SACK1E, SAV1, SCRIB, SDHD, SEC24D, SEMA3F, SEMA4G, SHOX, SIGLEC5, SLC12A9, SLC16A3,
SLC18A3, SLC38A12, SLC39A6, SLC68A1, SLC9D1, SMAD4, SMAP1, SMOX, SNRNP200, SNTG2, SPAG11B, SPN, SPP1, STXBP5L, SULT1B1, SUMO4, SUSD6, SYN3, TBC1D19, TCFL5, TEDC2, TLE6, TLR1, TLR6, TMEM14A,
TMEM223, TMPRSS11D, TMPRSS5, TNFRSF25, TNIP3, TNS2, TOR4A, TPGS2, TRAF2, TRAPPC10, TRBC2, TRIM5, TRIM68, TRIP6, TRIT1, TRMT9B, TTLL1, TWNK, UFM1, USP2, USP24, UST, VDAC2, VILL, VPS13D,
VPS33A, VWA1, VWA5A, WBP11, WDR5B, WDR77, WSCD2, YIF1B, YJU2, ZBTB39, ZBTB48, ZBTB7C, ZIC4, ZNF174, ZNF212, ZNF227, ZNF286A, ZNF3, ZNF37BP, ZNF384, ZNF467, ZNF473, ZNF696, ZNF778, ZNF814

Down-regulated or lower (300):
POPDC2, HLA-DOA, ST3GAL2, GOLGA6A, CDK5R2, HDAC11, TARDBP, HTR1D, CEACAM3, H4C8, IKZF2, DNAJB1, COPZ1, OR5I1, GSTT4, UNC50, MSRB1, HBS1L, TMEM186, OPN1SW, TPT1, CRISP1, IFI35, ATP6V0D1, GPX5,
RAD51D, TBC1D22B, PCDHA3, EPB41L4A, IDS, RHPN1-AS1, NUSAP1, TRGV5, SCN11A, RPL10, FGB, OR52A1, LPAL2, CDY1, SMARCD1, KRT32, PDC, EIF5, MUC8, PPP2R3B, INPP5J, CLP1, PDGFB, TTLL5, TEX28,
MRPL58, FBXL18, CERT1, PIWIL2, IFNA2, GABRA3, SDK2, FAM120C, PRR34, DAD1, PAPPA2, MIS12, TSSK1B, UBA6, HERC3, KIFC1, RPL13, FN3KRP, MTMR1, KCNA3, MPL, ZSCAN2, CRYBB2, XPNPEP1, RPL32,
CNTLN, P4HB, PCBP2, VRK3, CEMP1, SUCLG1, PIH1D1, ATG10, LINC00342, HIP1R, ATXN7L1, APOBEC3B, RRH, PRPH2, METTL2B, GBE1, UBQLN3, CD5L, PLEKHM2, TRPA1, S100A5, GATB, HLA-DMB, TEX10, TFIP11,
ACKR5, CRYBA2, USP33, SMCP, CUTA, EHMT2, GSN-AS1, LDHAL6B, UBE2N, NR3C1, CLEC4M, H2BC7, SEMA6B, VN1R1, TULP1, USP10, TRPM3, PSG9, TIMM9, FCGR1A, KRCC1, MBD4, ZNF343, ZNF821, CFAP74,
HDAC7, PEX14, LOC100507630, LOC729799, SHPK, CDK19, ODAD2, MTO1, RDH16, LENEP, STATH, RPN1, EMC7, NUP88, POLR2C, CGGBP1, ADI1, INSL3, REG1CP, ITGA3, NSDHL, CYP19A1, PGLYRP4, CYP7B1, KIAA0087,
TIMM8A, CKLF, TMEM165, IL12RB1, H2AX, NACA2, IL6R, RGS17, SORBS1, ATG7, RFPL3S, GPC4, HEXA-AS1, FOXN2, SULT2A1, PVT1, IRF4, IFNA6, CPTP, DPF3, SLC52A1, DHDDS, ZSWIM1, EIF2B4, TNF,
TLX1, VAC14, TPR, KRT35, EEF1B2, NAA11, DBH, KLF8, AP4E1, ALOXE3, SGTA, PLAC4, RPS15A, CD83, MROH9, PANK2, GLRA2, SEC62, NDUFC2, ZP2, ADRA1A, TAF9B, TEC, PRDM16, LLGL1,
MAIP1, SLC4A1AP, RAB3IL1, POLR2J4, GPR37L1, CHRNA10, PAGE1, RAP1A, PLOD3, AFF1, GLP1R, GGA1, PSMA2, TRIM52, OBP2A, LMX1B, ADAM5, LYZL6, IL13RA1, ZNF43, NDUFA6, R3HDM4, MSRA, TRPC7, RXFP3,
ERICH1, PIK3CB, NPC2, SLC5A7, HYMAI, KPNA1, RPS10, PCDHB13, TCP11, SLC6A11, LAS1L, E2F1, TAAR3P, TRMT2B, EPHA1, RANBP2, HESX1, MBOAT7, ARL2BP, LEPROT, KRT2, LOC100287590, RPS3, UCP3, KAT6A,
REL, SLC22A2, CD3E, AFF4, MPC2, GNAS, SEPTIN6, ACAT2, LOC100507009, SLC25A31, GPR32, TM2D1, PRAMEF11, RPS24, GAST, BCO1, MDM4, ZPBP, FSCN3, SCMH1, GDF2, UBXN4, LPIN1, RPL34, SERPINE1,
RNF40, GSTK1, GPR52, POM121L9P, LORICRIN, SCAND2P, TMED5, AMT, PARD6B, PRDM13, CRLF2, CHRNE, NCBP3, CCS, ZNF79, PNP, FAM186A, PTPRN, BIRC7, PTGER3, SOX5, DRG2, USP34, POU6F1, FGF8
